# Genomics Non-Nf2 Meningioma Development GSE156211 1

Organism: Homo sapiens
Source: Enrichr library RNAseq Automatic GEO Signatures Human
Set type: genes differentially expressed between conditions of a GEO RNA-seq study

Up-regulated or higher (250):
ABCA3, ABI3BP, ADAM12, ADAMTS5, ADIRF, ADRB2, AHR, ALPK2, ANK1, ANKH, ANKRD30B, ARHGEF10L, ASS1, ASS1P11, ATP6V0E1, ATP7B, ATP9A, B4GALT4, BLCAP, BMPER, BPGM, BTRC, C19orf33, CAB39L, CALHM5,
CCDC81, CCNYL1, CD59, CDC50B, CDH11, CDK6, CELF2, CHIC2, CHST3, CLCF1, CLU, CMKLR2, COL4A5, COL4A6, COX7A1, CPA4, CPEB2, CPQ, CST1, CTNND2, DAB2, DAB2IP, DAGLB, DBNDD1, DGKA,
DKK2, DLGAP1, DLGAP4, DNAH8, DOK1, EBF2, EBF3, EDNRA, EGFLAM, ELAPOR2, ELOVL1, EMB, EML1, ENPP4, ENTPD6, EPB41L1, EPDR1, EPHA5, ERCC6, FAM133A, FBN1, FGD4, FGD5, FGL2, FHIP2A,
FHL1, FLRT2, FST, GALNT1, GHR, GJA1, GLIPR1, GPC4, GPER1, GRB10, GRB14, GRK5, GSTM1, HACD1, HAS3, HECTD2, HECW2, HERC4, HHIP, HSD3B7, HSPB8, IDUA, IGFBP3, IGFBP4, IRAG1,
ISLR, ITGB4, JAG1, JAM2, KANK1, KCNK6, KCNMA1, KCNQ5, KCTD16, KIAA1549L, KIAA1671, KIF21A, KLF8, KLHL13, KRT7, LAMA5, LBH, LDLRAP1, LMO2, LOX, LOXL1, LOXL3, LRRK2, LUZP2, MAMLD1,
MAN2A1, MAP1LC3B, MAP2K3, MARCHF4, MARK1, MEDAG, MEGF6, MEOX2, MFAP2, MFAP5, MITF, MN1, MPP7, MPZL3, MSRB3, MTCO1P2, MTND4P12, MYOCD, NDEL1, NEGR1, NEK7, NGF, NHERF1, NID2, NIPAL3,
NOTCH3, NPDC1, NRN1, NT5E, NTN4, OCIAD2, OSR1, PACSIN3, PAK3, PALMD, PAPSS2, PCSK6, PDE1A, PDE3A, PDLIM2, PENK, PERP, PHACTR2, PLCB1, PLCB4, PLCE1, PLCH2, PLCXD2, PLEKHG5, PLPP3,
PLPPR4, PNMA2, PODXL, POTEJ, PPM1H, PPP1R9A, PPT2, PREPL, PRG4, PRRX1, PRSS23, PTPRM, PYGB, PYROXD1, RAB11FIP5, RAB23, RASIP1, RDH5, RECK, RELN, RGS4, RIMS1, RIPK4, RNF141, RNF170,
RPSAP53, SAMD5, SBSPON, SCD5, SCUBE3, SDC2, SELPLG, SEMA3C, SEMA3D, SESN3, SH3D19, SIX2, SLC12A6, SLC1A1, SLC22A23, SLC36A1, SLC4A4, SLIT3, SMIM14, SMURF2, SNX25, SPINT2, SPRYD3, SPX, STAC,
STAT1, STAT4, STS, SYNDIG1, SYNE1, SYNGR2, TAF13, TAFA5, TBC1D19, TBC1D8, TBX18, TCTA, THBD, TLE4, TLR4, TMEM132D, TNFRSF11B, TNXB, TPM1, TPRG1L, TPTEP1, TRIM58, TUFT1, VAMP8, ZNF702P

Down-regulated or lower (250):
ABLIM3, AC004556.1, ADAMTS12, ADCY3, ANP32E, APOBEC3B, APOL3, ARAP3, ARHGAP11B, ARHGAP19, ARHGEF26, ARHGEF3, ARL13B, ARL6IP6, ATAD5, ATF7IP, ATL2, B3GNT5, BCAM, BORA, C14orf132, C1R, C1S, CAMK4, CARHSP1,
CASP8AP2, CCNA1, CDCA7, CDKN2A, CENPH, CEP128, CEP192, CERS6, CFDP1, CFI, CH507-9B2.3, CHN1, CKS2, CLEC14A, CLEC2B, CNTRL, COL18A1, COLEC12, CSF1, CYB5A, CYGB, DCPS, DDIT4, DHRS3, DNAJC22,
DNM1, E2F2, EFNB2, EIF4EBP1, EPAS1, EPHB2, ERAP1, ESPL1, EVI2B, EYA4, FAM13A, FANCD2, FKBP5, FMNL3, FOXF1, FSD1, G0S2, GAS2L3, GFPT2, GGT5, GLI3, GNG2, GRK3, GSTT1, GYPC,
H6PD, HDAC1, HIP1, HLA-DPA1, HMGXB4, HNRNPF, HOXA6, HOXA7, HOXB2, HOXB3, HOXB4, HOXB6, HOXC6, HOXC8, HS2ST1, HS3ST3A1, HS3ST3B1, HS6ST1, HSD11B1, ICAM1, IFI16, IGF2BP1, IL15RA, IL1R1, IL6ST,
IMPDH1, INCENP, IP6K3, IRAK3, ISL2, ITGA4, KCTD3, KIF13B, KIF18A, KNTC1, LAMA2, LBR, LDLRAD3, LIFR, LITAF, LMNB1, LMNB2, LPCAT3, LRFN5, LRRC8B, MAP3K5, MARCKSL1, MDC1, MDK, MECOM,
MEIS1, MEIS2, MIS18BP1, MMD, MOV10, MPHOSPH9, MYH10, MYLK, MYRF, NAMPT, NASP, NCAPD2, NDRG4, NES, NETO2, NFIB, NFKB1, NFYB, NNMT, NOL4L, NOTCH1, NR5A2, NRP2, OAF, ODF2,
P2RY1, PAXIP1, PBX1, PDGFRA, PDIA4, PDLIM1, PDS5B, PHC2, PLEKHA4, PLEKHA7, PLK4, PLSCR1, POGLUT3, POLE, PRIM1, PRPF38A, PSIP1, PSMB9, PSME2, PTER, PTK7, PTPRE, RAB20, RAC2, RAD21,
RAD54B, RARRES1, RAVER1, RBBP4, RBBP8, RCN3, REC8, RHOBTB3, RMI2, ROR2, RP11-1070B7.3, RP11-159J3.1, RPIA, RTN4RL2, SALL2, SDC4, SEMA4B, SERPINB9, SERPING1, SEZ6L2, SH3BP1, SH3BP2, SIN3A, SINHCAF, SKAP2,
SLC12A8, SLC25A40, SLC35F2, SLC37A4, SLC43A3, SLC44A1, SLF2, SMC3, SMIM3, SNAP25, SPECC1, SRGAP2B, SRPX, SRRM3, SSBP3, SSRP1, STMN3, SV2A, SYTL4, TACC1, TAF8, TANC1, TAP2, TBC1D1, TBX5,
TCF4, TCOF1, TECR, TENM3, TFAP4, THEMIS2, TIGD2, TIPE1, TNFRSF1B, TNS3, TOPBP1, TOX2, TPST1, TRABD2A, TRIM14, TROAP, TRPA1, UBALD2, UBE2L6, UHRF1, VASH1, VWA1, ZGRF1, ZNF703, ZYG11A

Study: GSE156211
